Organism: Homo sapiens
Source: BioGRID ORCS
Library: CRISPRn (Hundley, 2021) (CRISPRn, knockout, Cas9)
Format: Pool, positive and negative selection
Genes scored: 697
Analysis: Log2 Fold Change (L2FC)
Hit criterion: Score.1 (Log2FC) <= -0.3 AND Score.2 (p-Value) <= 0.01 OR Score.1 (Log2FC) >= 0.3 AND Score.2 (p-Value) <= 0.01
Study: Hundley FV (2021), PMID 33539788

Hits (17):
- TRAF2 (TNF receptor associated factor 2): Log2FC -0.525
- ZBTB7A (zinc finger and BTB domain containing 7A): Log2FC -0.501
- CUL3 (cullin 3): Log2FC -0.482
- RNF31 (ring finger protein 31): Log2FC -0.407
- RNF168 (ring finger protein 168): Log2FC -0.407
- BTBD9 (BTB domain containing 9): Log2FC -0.398
- WSB2 (WD repeat and SOCS box containing 2): Log2FC -0.385
- RNF146 (ring finger protein 146): Log2FC -0.373
- BIRC2 (baculoviral IAP repeat containing 2): Log2FC -0.331
- SMURF1 (SMAD specific E3 ubiquitin protein ligase 1): Log2FC -0.322
- TRIM27 (tripartite motif containing 27): Log2FC -0.312
- KEAP1 (kelch like ECH associated protein 1): Log2FC 0.356
- TRIP12 (thyroid hormone receptor interactor 12): Log2FC 0.426
- USP7 (ubiquitin specific peptidase 7): Log2FC 0.439
- UHRF1 (ubiquitin like with PHD and ring finger domains 1): Log2FC 0.579
- UBR5 (ubiquitin protein ligase E3 component n-recognin 5): Log2FC 0.785
- FBXW7 (F-box and WD repeat domain containing 7): Log2FC 0.882

Screen: Increased/decreased drug resistance in HAP-1, Flavopiridol 185 nM
The authors screened for human ubiquitin pathway genes, including 629 E3 ubiquitin ligases and 56 deubiquitinating enzymes (DUBs), whose knockout led to increased resistance to the specified drug (positive log2fc) or increased sensitivity to the drug (negative log2fc).|Biological process: Transcription/RNA processing
Cells: HAP-1 (Chronic Myelogenous Leukemia Cell Line)
Setup: Drug Exposure, 8 Days, Flavopiridol 185 nM
Phenotype: response to chemicals
